Gene set: Down-regulated Genes In Cerebellum Of N171-82Q Mice GSE107613
Species: Mus musculus
Database: Enrichr library HDSigDB Mouse 2021
Study: GSE107613
Set type: gene signatures collected for Huntington's disease research
Resource: https://www.hdinhd.org/

Genes (233):
Abcc8, Abhd14b, Adamts10, Adamts3, Adcy1, Agbl2, Aifm3, Airn, Ajm1, Ak4, Ampd2, Ankrd34a, Appl2, Aqp6, Arhgef37, Armh4, Asic1, Bhlhe40, Bmp1, Btg1, Cabp1, Cacng3, Camk1d, Camk1g, Camkk1,
Camkk2, Camta1, Cbln1, Ccdc120, Ccdc28b, Ccdc63, Ccdc74a, Cep95, Cercam, Cerkl, Cfap74, Cgnl1, Chrna3, Chst15, Clstn2, Cnnm4, Cntnap1, Cplx2, Cracdl, Crhr1, Crym, Daam2, Dact1, Dbh, Dhrs11,
Diaph2, Dnah11, Dnah6, Dusp1, Dusp5, Eml3, Eomes, Ephx1, Epn3, Esyt1, Ets2, Exph5, Fam131a, Fam131b, Fam135b, Fat3, Fmn1, Foxred2, Fzd7, Gabrq, Galnt16, Galr1, Gcnt1, Gjd2, Gls2,
Gmpr, Golm1, Gpcpd1, Gprc5c, Gpx3, Grb7, Grk3, Grk5, Grm2, Grm4, Hapln4, Hey1, Hlcs, Hmcn1, Hr, Hspa12a, Igfbp5, Il20rb, Il33, Inpp5j, Itga7, Itgb5, Jade2, Jup, Kat2b,
Kcnc1, Kcnip4, Kcnj9, Kcnq2, Klc2, Klf10, Kndc1, Layn, Ldlrap1, Lgi2, Ltbp2, Lurap1, Maf, Mamstr, Mapk11, Mapk12, Marveld2, Mcam, Megf11, Mif4gd, Mmp17, Mpzl3, Mrgprf, Mrtfb, Mtmr11,
Mus81, Mybpc3, Nab1, Nab2, Ndp, Nexn, Nfic, Nme3, Nrep, Nt5c1a, Ntng1, Odf2, Ovgp1, Pappa, Paqr7, Pcbp4, Pde2a, Pdk2, Peak1, Peg10, Penk, Phospho1, Pip5k1b, Pitpnm3, Plcd4,
Plcxd3, Plekhf1, Plekhh3, Plekho1, Plk5, Plxna4, Ppargc1b, Prag1, Prkcd, Prr14l, Prr16, Prrt2, Psd, Ptprt, Ptpru, Rab37, Ramp3, Rasd2, Rasgef1b, Rasl11b, Rdh5, Ret, Rflnb, Rgl3, Rgs6,
Rif1, Rnf122, Rnf123, Rnf152, Ror1, Rorc, Rpp25, Rtn4rl1, Sebox, Sema7a, Sipa1l1, Slc16a11, Slc2a12, Slc8a2, Smarcd3, Snrk, Sorcs1, Spaca6, Spp1, Sptssb, St3gal5, St8sia5, Stac2, Stap2, Stat2,
Stk10, Strip2, Susd2, Svep1, Syne2, Syt12, Syt7, Tbata, Tbc1d25, Tiam1, Tle2, Tll1, Tmem108, Tmem132a, Tmem141, Tmem231, Tmem266, Tmem62, Tppp3, Trim62, Tspan18, Tuba4a, Tubb3, Tubg2, Tyro3,
Ubash3b, Usp28, Vwa7, Wnt7a, Wscd2, Xk, Zbtb8os, Zmynd8
